# AA-40-IA00_1uM

Organism: Homo sapiens
Source: Harmonizome dataset NIBR DRUG-seq U2OS MoA Box Gene Expression Profiles
Set type: drug perturbation
Association: gene-drug perturbation associations by differential expression of gene following drug perturbation
Measurement: gene expression by RNA-seq

Dose=1uM, Lomerizine, Calcium Channel Blockers;P-Glycoprotein (MDR-1) Inhibitors targeting CACNA1A, ABCB1 (Novartis, 3949)

Increased expression (29):
- MYL6 (myosin light chain 6)
- RRP9 (ribosomal RNA processing 9, U3 small nucleolar RNA binding protein)
- RPL37A (ribosomal protein L37a)
- THOC6 (THO complex subunit 6)
- PMEPA1 (prostate transmembrane protein, androgen induced 1)
- DCXR (dicarbonyl and L-xylulose reductase)
- IRAK1 (interleukin 1 receptor associated kinase 1)
- UBXN1 (UBX domain protein 1)
- KRT81 (keratin 81)
- HSPB1 (heat shock protein family B (small) member 1)
- KRT17 (keratin 17)
- SNRPB (small nuclear ribonucleoprotein polypeptides B and B1)
- FDXR (ferredoxin reductase)
- CUEDC2 (CUE domain containing 2)
- HSD17B10 (hydroxysteroid 17-beta dehydrogenase 10)
- ARL2 (ARF like GTPase 2)
- TNFRSF1A (TNF receptor superfamily member 1A)
- PRPF19 (pre-mRNA processing factor 19)
- PYCR1 (pyrroline-5-carboxylate reductase 1)
- IMPDH1 (inosine monophosphate dehydrogenase 1)
- TUFM (Tu translation elongation factor, mitochondrial)
- SLC9A7 (solute carrier family 9 member A7)
- TRMT112 (tRNA methyltransferase activator subunit 11-2)
- HSPBP1 (HSPA (Hsp70) binding protein 1)
- YPEL4 (yippee like 4)
- SYT5 (synaptotagmin 5)
- NT5C (5', 3'-nucleotidase, cytosolic)
- XRCC1 (X-ray repair cross complementing 1)
- VPS28 (VPS28 subunit of ESCRT-I)

Decreased expression (68):
RRM2, PUM2, PICALM, RAP1A, C17orf58, CENPN, RPS12, PCLAF, STAMBPL1, EFCAB14, RPS3A, EID1, KDM4A, NIN, RPS8, RAB11FIP1, FRMD6, DDX5, ERLIN2, TPT1, VRK2, GYG1, RHNO1, TCF7L1, RPS6,
PPIC, E2F6, XPOT, UQCRC2, MANF, SUPT4H1, VPS29, PPA1, MRPS14, ACOT9, IGSF3, RAN, EXOSC3, MCFD2, COX14, VAPA, RPS20, BEND7, RPL23, RPL9, OSTC, BMPR1A, TOP2A, BTN3A3, FUNDC2,
TSPAN6, BAG2, MORF4L2, BORCS7, STARD7, OSBPL3, MRFAP1, NUDCD3, HSP90AA1, DNAJA1, SKP1, SLC39A10, DDX17, KLHL2, TYMS, EIF3L, LRRC37B, DYNLL1

Link: https://pubchem.ncbi.nlm.nih.gov/compound/3949
